BRD-K18787491_-666_HT29_6.0_h_10.0_um
Homo sapiens, Harmonizome dataset LINCS L1000 CMAP Signatures of Differentially Expressed Genes for Small Molecules

Set type: small molecule perturbation
Association: gene-small molecule associations by differential expression of gene following small molecule perturbation
Measurement: gene expression by L1000 assay

Increased expression (100):
1060P11.3, ABCB6, ABCC6, ACAA1, ACACB, ACSF2, AKR1C1, AKR1C2, AKR1C3, ALDH1A1, ANKMY2, APLP2, ASPM, ASS1, BDH2, BRD8, CCNG2, CD99, CDK19, CDKN1B, CDKN1C, CDKN2C, CEBPA, CENPE, CES1,
CFD, CLU, CTDSP2, CTSA, CYP1A1, CYP1B1, DCPH1, DDB2, DDIT4, DDX17, DDX3Y, DNAJB2, EFNA1, EIF1AY, ELF3, EPHX1, ERBB3, FGFR2, FGFR3, FOLR1, FOXO4, FTH1, GLUL, GPX3, GPX4,
H1-2, HBP1, HMGN3, HMMR, HMOX1, HOXA5, HSD17B11, HSPA1A, HSPB1, HTATIP2, IDH1, IFIT1, KDM5D, KIF20A, KRT7, MAOA, MFAP5, NEAT1, NEU1, NQO1, NRCAM, NUPR1, PIK3C2B, PIR, POR,
PRKCD, PRR15L, PSCA, RPS27L, RPS4Y1, RSRP1, RXRA, SELENBP1, SESN1, SIDT2, SLC4A4, SULT1A1, SUOX, TLE1, TMT1A, TOB1, TPP1, TSC22D3, TSPAN13, TTC39A, UBE2A, VWA5A, WBP1L, WFDC2, ZNF185

Decreased expression (155):
AREG, URB2, PPAT, KCTD12, SPRY1, NOLC1, RGS2, SRM, SPRY4, PTRH2, PNO1, WDR43, MRTO4, EGR1, PTPN12, CCT2, UPP1, ADORA2B, RASA1, WDR74, CCND1, INPP1, MTCL1, NELL2, FJX1,
SYNCRIP, MCL1, BCL2A1, PUS7, GRWD1, NFE2L3, AXIN1, LOXL1, RPP40, XIST, AKAP12, AMIGO2, ARL4C, YRDC, F2RL1, PRNP, SNRPB, SPRED2, PHLDA2, DUSP7, TCL1A, TPD52, DPYSL3, NDUFAF4, TLCD3A,
SLC25A32, KRT6B, ODC1, PAEP, WWTR1, TNFRSF12A, NME1, TRIB1, TMEM158, SPRY2, TWNK, PUM3, TMEM45A, PTGS2, TM4SF1, NLE1, GAL, CTPS1, AGPAT5, IER3, GART, CEACAM1, ADO, EPHA2, MAK16,
CDC25A, NOP16, TSR1, MYC, BYSL, TFRC, SLC35F2, DDX10, RRP15, MAFF, CXCL11, NOC3L, ITGA6, EREG, CXCL8, PPRC1, ALDH1A3, CD9, TPM4, WDR3, SLC12A2, MAP1B, SLC39A14, CKAP4, DUSP5,
SEPTIN10, RIPK2, PNP, EEF1E1, PHLDA1, DUSP6, GNL3, TRIB2, GEM, P2RX5, FAM3C, RIOX2, GTPBP4, SOX9, CCDC85B, MAP2K3, FERMT1, POLR1C, NIP7, DUSP4, DKC1, BOP1, EGR3, EIF1AX, CDC42EP3,
SINHCAF, IER2, ENTR1, ANXA1, UCK2, ENC1, PAK1IP1, PLAUR, AIM2, GLS, FHL2, HBEGF, NOP56, PLK2, EXOSC4, DDX21, CD44, POLR1G, ELOVL6, ABCE1, LIF, GEMIN4, GPRC5A, NXT1, NOP2,
SEH1L, CCDC86, LDLR, FOSL1, E2F5
